Organism: Homo sapiens
Source: Harmonizome dataset CM4AI KOLF21J CRISPRi Gene Perturbation Atlas
Set type: gene perturbation
Association: gene-gene perturbation associations by differential expression of gene A following perturbation of gene B
Measurement: gene expression by RNA-seq

Increased expression (234):
NXPE4, CD93, ST13, OR52H1, LIPH, IZUMO3, BSND, EPPIN, MBLAC1, ZNF467, CCNB3, ENPP6, CST11, PCDHB13, ARL5C, MAP1LC3C, ZNF98, SYCP2, MEP1B, PDILT, SLCO1B3, SBK3, LAPTM5, OR10A4, SH2D7,
TRIM77, UNC45B, SUSD2, OCM2, CPB2, DLL4, LRRIQ4, TMEM121, MISP, MPL, LYNX1, ALX3, TMEM191B, PERM1, CDKN2B, HBA1, PTH2, SLC15A5, GFAP, GDNF, SLC30A2, MUSK, SPACA1, LOC124909439, GBP6,
RAG1, AANAT, MYH2, TRPC7, ADGRG3, DNAAF1, FOXN4, APOBEC3A, PROX2, ALDOB, ANGPTL8, SPATA31G1, PNMA6F, PRR20G, CIMAP1D, FAM246C, TMA7B, MDFIC2, H1-8, CALHM5, TBXT, BDKRB1, HTR3C, SLC9A3, GZMM,
GDF10, TPTE, TMCO2, MSX2, ULBP1, NR1I3, ANXA13, OLAH, ARHGEF38, LYLDT1, GATA2, SLC22A8, HSH2D, PRG4, GDF7, OPN4, TACR2, CLDN22, INSRR, KLRF1, DAO, SUPT20HL1, IFITM5, FZD1, VWA3A,
ALOX5AP, FAM25A, NUTM2A, DDX4, IL1B, PPP1R14D, KLK15, CATIP, ZNF843, GCM1, SAMD5, PCDHGA4, MAB21L1, KCNC2, ZNF703, TESPA1, KLHL1, KLF1, CLIC5, CLIC2, NIM1K, MKRN3, GAGE10, TAF7L, GLYATL3,
CCDC154, APOC2, PAG1, HK3, CGA, ZC3H11D, TPSAB1, KRTAP10-6, COLEC10, C1orf105, TMEM52B, ABRA, PSD2, SCIN, TSPAN19, TPRX1, GBX1, CXorf58, RIIAD1, PDK4, OR4M2, RAB7B, EBLN1, EPHA10, BSPH1,
IP6K3, TMPRSS15, PRTN3, TEX38, BCL2A1, FAT1, IFNK, CD28, DCN, CALY, TRAF3IP3, NKPD1, SLC36A3, AHNAK2, G0S2, CD300A, COX16, SGPP2, ARHGEF19, RPS20, ASB18, CFAP144, JMY, FNIP2, ADRA1D,
ZNF296, RBFOX2, GPX4, DLG5, SEMG1, VSTM2L, GAD1, LKAAEAR1, TTC39C, BGN, CHRNB2, MARCHF6, PLOD1, SPMIP3, PTPN7, TMEM276, EMG1, VAMP3, MCCC2, UBTF, APPBP2, BRD7, SCAMP2, TMEM39A, ASCL5,
PABPC1L2B, OR52N2, NAT9, TXLNG, CNOT12, XPC, SDHA, XYLT1, CFAP97D2, OR56A1, GTSF1, DNAJB1, HSDL1, SPIB, SYNM, ABO, SNX8, ARMH3, MCM3, GPR107, IGFBP3, SHC2, NALF1, CFAP73, CYFIP1,
LY75, RAPGEF2, SLC38A6, PDP2, EXO5, ENTREP3, GPR39, H2AC11, TLK1

Decreased expression (117):
BRINP2 DNAH8 FLI1 FRMPD1 CLCNKA TSKS LYSMD1 PSORS1C1 TLR1 NTSR1 FCN3 NPIPA5 RSPH14 PHOSPHO1 IRX5 OAS3 TAS2R31 SLC39A5 SSTR5 F2 MEIKIN XKR9 SLC25A41 CLEC19A PTGS1
RAI2 IKZF3 PLXNA2 ABCA4 HRG MBOAT4 IL17REL NPFFR1 SLC47A2 CD52 PDF HLA-DOB LDB3 SLC4A1 STUB1 ROCK2 H3-7 SLC7A9 TIGD3 BEST1 CYP2C18 CXCR6 XKR3 CCDC160 CTNS
FKBP8 DOK1 NCF2 TMEM132B ARHGEF11 HSPA12B CHD5 OCA2 DNAAF9 RPSA2 DNAJC19 CDC42BPG RNPEPL1 FAM193B CHKB POMC USP45 GPR19 WDR17 CDK10 KCNK12 PET117 MAGEA4 INSYN2B BTN2A1
COX17 NSL1 HCFC1R1 ZNF750 PATL2 PRKAA2 MPLKIP RANGAP1 SLC25A20 TMEM25 SELENBP1 GOLGA6L10 OPLAH RCN1 WASHC5 SLC2A1 AKT1S1 UGGT2 STN1 HNRNPA3 UBL7 APEX1 MTHFS TNRC6A TRAPPC4
FBXL18 CYTH3 DRG1 KTI12 SRGAP1 CCDC90B PGAP4 CYB5R3 TESK2 METTL2B ARL2 ZFYVE1 NFATC2IP SLC4A8 CATSPERQ RITA1 PGAP2

Gene set: THAP10
THAP domain containing 10. This gene encodes a member of a family of proteins sharing an N-terminal Thanatos-associated domain. The Thanatos-associated domain contains a zinc finger signature similar to DNA-binding domains. This gene is part of a bidirectional gene pair on the long arm of chromosome 15 that is regulated by estrogen and may play a role in breast cancer. [provided by RefSeq, Nov 2010] (NCBI Entrez Gene Database, 56906)
